Set: DNAJB9
Species: Homo sapiens
Database: Harmonizome dataset CM4AI KOLF21J CRISPRi Gene Perturbation Atlas
Description: DnaJ (Hsp40) homolog, subfamily B, member 9. This gene is a member of the J protein family. J proteins function in many cellular processes by regulating the ATPase activity of 70 kDa heat shock proteins. This gene is a member of the type 2 subgroup of DnaJ proteins. The encoded protein is localized to the endoplasmic reticulum. This protein is induced by endoplasmic reticulum stress and plays a role in protecting stressed cells from apoptosis. [provided by RefSeq, Dec 2010] (NCBI Entrez Gene Database, 4189)
Set type: gene perturbation
Association: gene-gene perturbation associations by differential expression of gene A following perturbation of gene B
Measurement: gene expression by RNA-seq

Increased expression (231):
SLCO1B3, LYVE1, ARHGAP36, SIGLEC7, SLC30A2, ADH1A, ADH1B, ORAI2, CCL3L3, DIRAS3, FLI1, OR10A4, HORMAD1, GPR151, EQTN, AKR7L, MS4A4E, SLC46A3, ASPDH, SPATA31A6, ANKRD22, EGFL6, CABP4, HGD, TRAM1,
TRIM74, OTUD6A, AIRE, ASGR1, TMC3, MYL4, MAS1, HES2, BOLA2, NR4A3, SGCG, ERAP2, ZFAND5, ATOH7, SLC37A2, B3GALT2, GMFG, OR2AJ1, LCN12, MOGAT3, ZNF451, OR52B6, MAGED4, SOWAHB, HBM,
FGF7, WEE2, LOC124909439, ELFN2, GPR35, DUSP9, DNAAF1, PKD2L1, TBC1D3B, CYLC1, TREX2, HSPA6, XKR3, H2BC1, H1-6, GARIN1A, LOC107986837, TEX53, REELD1, C1orf232, LOC124902436, C20orf204, RHEX, H3C3, CFAP107,
CFAP97D1, UGT2A1, DLK1, WNT9B, PCDHA8, PCDHA2, CAPN14, RAB44, IL12RB1, IL36G, OR2A1, ELAVL4, RAET1G, SLC22A11, OASL, RHOXF2, TEX101, C9, SAA1, C7orf57, MS4A13, GSC, FOXI2, MTMR2, CD79A,
FCGR2B, CHRD, SLC22A14, GRIN1, C11orf91, SLC9B1, GCOM1, DXO, PTGIR, HSPA1L, CNKSR3, MAP3K19, GML, LCT, EDN3, MOBP, PHOSPHO1, LRRC32, ALAS2, FBXO39, NACA2, LRRC43, KCNK9, ZNF136, RSAD2,
SCT, C11orf16, SLC6A13, CD28, CSNK1A1L, PLA2G2C, LAMB3, PPP1R27, SFTA2, MB, VMO1, LRRC24, SPHKAP, FCRLA, SLC4A1, NPHS2, CPA2, CLEC4D, CCDC185, PCDHA11, BCL2A1, KLK2, SAMD7, ITGB3, ERGIC2,
SMIM22, TMPRSS12, FUT6, MLC1, RERGL, ANGPTL3, NOS2, ITPKA, SULT1C3, EPN3, ANKRD9, TFDP3, SPDYE2B, PPP1R3A, TGM6, TGM4, POTEF, PTGDR, TPH1, PITX3, RNASE9, CACNG3, OR4M2, CROCC2, GBA3,
ANKRD33, POU3F3, KIF4B, UBE2L5, ISL1, BCAS1, LAG3, MARCHF10, FAM120A, UBR3, TTLL13, PCDHGB4, TP53I3, WDR43, AKR7A2, OSBPL6, WNK2, SLC19A1, B3GNT7, ELAC2, PKM, CDH5, PGRMC2, PCDHA12, POU2F2,
ZNF821, MIS18A, HAUS1, PRMT9, TVP23C, MEGF10, MATK, PDLIM3, RBM34, BASP1, CCDC47, SLC25A12, MAP2, SETD9, THOC6, FAM234A, GOLGA7, RAI1, COX7A2L, STAMBP, SENP5, POLR3F, ZNF10, WHRN, NTMT1,
TEX14, CNPY2, EIF3J, ANXA2, MAN2B2, PIP5K1B

Decreased expression (113):
- SMIM45 (small integral membrane protein 45)
- C9orf152 (chromosome 9 open reading frame 152)
- CEP97 (centrosomal protein 97)
- CD68 (CD68 molecule)
- MRO (maestro)
- LOC105378220
- CELA2A (chymotrypsin like elastase 2A)
- ZNF804B (zinc finger protein 804B)
- PANO1 (proapoptotic nucleolar protein 1)
- CAMK1G (calcium/calmodulin dependent protein kinase IG)
- FGF9 (fibroblast growth factor 9)
- ADAMTS14 (ADAM metallopeptidase with thrombospondin type 1 motif 14)
- JAM2 (junctional adhesion molecule 2)
- C17orf78 (chromosome 17 open reading frame 78)
- BRAF (B-Raf proto-oncogene, serine/threonine kinase)
- CLCNKA (chloride voltage-gated channel Ka)
- WDR55 (WD repeat domain 55)
- RPL3L (ribosomal protein L3 like)
- RFPL2 (ret finger protein like 2)
- CCER2 (coiled-coil glutamate rich protein 2)
- ACSL5 (acyl-CoA synthetase long chain family member 5)
- TRPA1 (transient receptor potential cation channel subfamily A member 1)
- PRDM7 (PR/SET domain 7)
- MOB3A (MOB kinase activator 3A)
- SLC9A2 (solute carrier family 9 member A2)
- CALCA (calcitonin related polypeptide alpha)
- PCDHA4 (protocadherin alpha 4)
- HYI (hydroxypyruvate isomerase (putative))
- LURAP1L (leucine rich adaptor protein 1 like)
- SCG3 (secretogranin III)
- OR52H1 (olfactory receptor family 52 subfamily H member 1)
- SCN2B (sodium voltage-gated channel beta subunit 2)
- PCDHB9 (protocadherin beta 9)
- PDZD9 (PDZ domain containing 9)
- CSPG5 (chondroitin sulfate proteoglycan 5)
- HSPB9 (heat shock protein family B (small) member 9)
- GNG8 (G protein subunit gamma 8)
- RNF112 (ring finger protein 112)
- LY96 (lymphocyte antigen 96)
- KAZALD1 (Kazal type serine peptidase inhibitor domain 1)
- ADAM2 (ADAM metallopeptidase domain 2)
- SHISA8 (shisa family member 8)
- ZC3H12A (zinc finger CCCH-type containing 12A)
- SPINK9 (serine peptidase inhibitor Kazal type 9)
- TMEM132D (transmembrane protein 132D)
- SKIL (SKI like proto-oncogene)
- AKR1B15 (aldo-keto reductase family 1 member B15)
- GBA2 (glucosylceramidase beta 2)
- KLK7 (kallikrein related peptidase 7)
- TDRD10 (tudor domain containing 10)
- GDPD3 (glycerophosphodiester phosphodiesterase domain containing 3)
- MATN1 (matrilin 1)
- DYNC2LI1 (dynein cytoplasmic 2 light intermediate chain 1)
- GCH1 (GTP cyclohydrolase 1)
- SECISBP2 (SECIS binding protein 2)
- PMFBP1 (polyamine modulated factor 1 binding protein 1)
- RASSF2 (Ras association domain family member 2)
- CHUK (component of inhibitor of nuclear factor kappa B kinase complex)
- HAAO (3-hydroxyanthranilate 3,4-dioxygenase)
- ABCA1 (ATP binding cassette subfamily A member 1)
- MCPH1 (microcephalin 1)
- TSPEAR (thrombospondin type laminin G domain and EAR repeats)
- BCAT1 (branched chain amino acid transaminase 1)
- ZCCHC10 (zinc finger CCHC-type containing 10)
- FAXDC2 (fatty acid hydroxylase domain containing 2)
- ZBTB9 (zinc finger and BTB domain containing 9)
- SLC4A2 (solute carrier family 4 member 2)
- CALCR (calcitonin receptor)
- RARG (retinoic acid receptor gamma)
- TMEM116 (transmembrane protein 116)
- SORT1 (sortilin 1)
- ASPH (aspartate beta-hydroxylase)
- MFSD6 (major facilitator superfamily domain containing 6)
- TTPA (alpha tocopherol transfer protein)
- ACSL3 (acyl-CoA synthetase long chain family member 3)
- ACTG1 (actin gamma 1)
- PABIR2 (PABIR family member 2)
- GNA13 (G protein subunit alpha 13)
- TMEM191C (transmembrane protein 191C)
- TPD52L1 (TPD52 like 1)
- ZNF425 (zinc finger protein 425)
- PNN (pinin, desmosome associated protein)
- CMC1 (C-X9-C motif containing 1)
- SH3GL1 (SH3 domain containing GRB2 like 1, endophilin A2)
- DCTN6 (dynactin subunit 6)
- PRKAR2A (protein kinase cAMP-dependent type II regulatory subunit alpha)
- SOWAHD (sosondowah ankyrin repeat domain family member D)
- C1orf167 (chromosome 1 open reading frame 167)
- ZC3H11C (zinc finger CCCH-type containing 11C)
- MRPS23 (mitochondrial ribosomal protein S23)
- KCNAB1 (potassium voltage-gated channel subfamily A regulatory beta subunit 1)
- RBP2 (retinol binding protein 2)
- TCEAL2 (transcription elongation factor A like 2)
- MDH1B (malate dehydrogenase 1B)
- GP6 (glycoprotein VI platelet)
- NDUFA5 (NADH:ubiquinone oxidoreductase subunit A5)
- NOL9 (nucleolar protein 9)
- STK17B (serine/threonine kinase 17b)
- PARM1 (prostate androgen-regulated mucin-like protein 1)
- ANP32B (acidic nuclear phosphoprotein 32 family member B)
- GNB1 (G protein subunit beta 1)
- EIF1AX (eukaryotic translation initiation factor 1A X-linked)
- SMIM10L1 (small integral membrane protein 10 like 1)
- ULK1 (unc-51 like autophagy activating kinase 1)
- FRMPD3 (FERM and PDZ domain containing 3)
- RUMY2 (RUMY family member 2)
- KAZN (kazrin, periplakin interacting protein)
- VCF2 (VCP nuclear cofactor family member 2)
- EEF1AKMT2 (EEF1A lysine methyltransferase 2)
- RAB5C (RAB5C, member RAS oncogene family)
- SERPINI1 (serpin family I member 1)
- TWIST2 (twist family bHLH transcription factor 2)
- BAALC (BAALC binder of MAP3K1 and KLF4)
